Methylprednisolone succinate_LS 180
Homo sapiens, Harmonizome dataset Tahoe Therapeutics Tahoe 100M Perturbation Atlas

Methylprednisolone succinate perturbation in LS 180 cell line (Tahoe Therapeutics)

Set type: drug perturbation
Association: gene-drug perturbation associations by differential expression of gene following drug perturbation
Measurement: gene expression by RNA-seq

Increased expression (100):
FAT1 HSP90B1 GAPDH HSPA5 SLC12A2 CEMIP DSCAM HSP90AB1 MDM2 SPTBN1 RNF43 GPRC5A FAM13A MED13L NDRG1 TRIM2 LDHA PCBP2 FNDC3B OGA TNFRSF10B ITGA6 GOLGA4 RBPJ TXNIP
RNF145 MUC6 EREG CD46 MACF1 UBE2H CEMIP2 DSPP CALR ZFAND3 ITPRID2 P4HB VEGFA SLC7A11 ANXA2 PTEN CANX GSK3B HNRNPA2B1 FBXW7 EPS8 NEBL LMO7 GPHN UBA6
APLP2 EEF1A1 ANKRD11 NCOR1 MBNL2 PRELID2 SETD5 SLC2A1 GMDS GFPT1 CNOT1 RBM39 MGAT5 EEF2 COG5 PTBP3 RAB3GAP1 CADPS WAC TGFBR2 MYH9 PICALM PGK1 KMT2E ESYT2
TFG COPA ANKRD17 PDIA4 PDZD8 FNDC3A CLTC MON2 MUC13 MKNK2 TNS4 ESRP1 RREB1 AGAP1 EHF ATXN1 EEF1G BIRC6 KLF5 YTHDC1 ETNK1 CSNK1A1 ZNF148 PTMA SUCO

Decreased expression (100):
- NPSR1 (neuropeptide S receptor 1)
- ATP1B1 (ATPase Na+/K+ transporting subunit beta 1)
- TPT1 (tumor protein, translationally-controlled 1)
- TMSB10 (thymosin beta 10)
- CD55 (CD55 molecule (Cromer blood group))
- NALF1 (NALCN channel auxiliary factor 1)
- ALCAM (activated leukocyte cell adhesion molecule)
- S100A6 (S100 calcium binding protein A6)
- ACTG1 (actin gamma 1)
- SERPINE2 (serpin family E member 2)
- HSP90AA1 (heat shock protein 90 alpha family class A member 1)
- RPS6 (ribosomal protein S6)
- FTL (ferritin light chain)
- RPL35A (ribosomal protein L35a)
- TFF1 (trefoil factor 1)
- IER3 (immediate early response 3)
- PITPNC1 (phosphatidylinositol transfer protein cytoplasmic 1)
- MUC5AC (mucin 5AC, oligomeric mucus/gel-forming)
- GREB1L (GREB1 like retinoic acid receptor coactivator)
- SOX4 (SRY-box transcription factor 4)
- CEACAM5 (CEA cell adhesion molecule 5)
- LAMA4 (laminin subunit alpha 4)
- LOC102724023 (glutamine amidotransferase class 1 domain containing 3B)
- BCAT1 (branched chain amino acid transaminase 1)
- GRIN2B (glutamate ionotropic receptor NMDA type subunit 2B)
- TFF3 (trefoil factor 3)
- RPL34 (ribosomal protein L34)
- RPS19 (ribosomal protein S19)
- EGFR (epidermal growth factor receptor)
- ANTXR2 (ANTXR cell adhesion molecule 2)
- GCC2 (GRIP and coiled-coil domain containing 2)
- FERMT1 (FERM domain containing kindlin 1)
- CCND1 (cyclin D1)
- MAML3 (mastermind like transcriptional coactivator 3)
- RPLP2 (ribosomal protein lateral stalk subunit P2)
- PSD3 (pleckstrin and Sec7 domain containing 3)
- SLC35F3 (solute carrier family 35 member F3)
- RPLP1 (ribosomal protein lateral stalk subunit P1)
- GTF2IRD1 (GTF2I repeat domain containing 1)
- PDE4D (phosphodiesterase 4D)
- ZFP36L2 (ZFP36 like 2 zinc finger CCCH-type)
- HMGB1 (high mobility group box 1)
- MT2A (metallothionein 2A)
- EGR1 (early growth response 1)
- PPARG (peroxisome proliferator activated receptor gamma)
- ANO1 (anoctamin 1)
- FHIT (fragile histidine triad diadenosine triphosphatase)
- RNF217 (ring finger protein 217)
- BTG1 (BTG anti-proliferation factor 1)
- PTPRK (protein tyrosine phosphatase receptor type K)
- LMNA (lamin A/C)
- SH3D19 (SH3 domain containing 19)
- KLK10 (kallikrein related peptidase 10)
- RPL32 (ribosomal protein L32)
- RPS14 (ribosomal protein S14)
- RPS21 (ribosomal protein S21)
- RPS24 (ribosomal protein S24)
- PCED1B (PC-esterase domain containing 1B)
- FRMD5 (FERM domain containing 5)
- RPL18 (ribosomal protein L18)
- S100A10 (S100 calcium binding protein A10)
- FAF1 (Fas associated factor 1)
- DIAPH2 (diaphanous related formin 2)
- GNB1 (G protein subunit beta 1)
- RRBP1 (ribosome binding protein 1)
- DDX5 (DEAD-box helicase 5)
- DGKH (diacylglycerol kinase eta)
- RIN2 (Ras and Rab interactor 2)
- MT1X (metallothionein 1X)
- ISG15 (ISG15 ubiquitin like modifier)
- CBX3 (chromobox 3)
- AHI1 (Abelson helper integration site 1)
- INPP4B (inositol polyphosphate-4-phosphatase type II B)
- IGF1R (insulin like growth factor 1 receptor)
- JUN (Jun proto-oncogene, AP-1 transcription factor subunit)
- LARP1 (La ribonucleoprotein 1, translational regulator)
- KPNB1 (karyopherin subunit beta 1)
- GNAS (GNAS complex locus)
- LSAMP (limbic system associated membrane protein)
- DEK (DEK proto-oncogene)
- MGST1 (microsomal glutathione S-transferase 1)
- ONECUT3 (one cut homeobox 3)
- CSTB (cystatin B)
- AGR2 (anterior gradient 2, protein disulphide isomerase family member)
- MYL12A (myosin light chain 12A)
- CNKSR3 (CNKSR family member 3)
- RPS10 (ribosomal protein S10)
- ZNF33A (zinc finger protein 33A)
- GPR39 (G protein-coupled receptor 39)
- S100A9 (S100 calcium binding protein A9)
- PSMA7 (proteasome 20S subunit alpha 7)
- VCAN (versican)
- SLCO3A1 (solute carrier organic anion transporter family member 3A1)
- CEACAM6 (CEA cell adhesion molecule 6)
- SERF2 (small EDRK-rich factor 2)
- PKP2 (plakophilin 2)
- MARCHF3 (membrane associated ring-CH-type finger 3)
- ARHGEF4 (Rho guanine nucleotide exchange factor 4)
- DLGAP1 (DLG associated protein 1)
- PMEPA1 (prostate transmembrane protein, androgen induced 1)
